Organism: Homo sapiens
Source: Harmonizome dataset Tahoe Therapeutics Tahoe 100M Perturbation Atlas
Set type: drug perturbation
Association: gene-drug perturbation associations by differential expression of gene following drug perturbation
Measurement: gene expression by RNA-seq

Increased expression (100):
- SMAD3 (SMAD family member 3)
- PPP1R15A (protein phosphatase 1 regulatory subunit 15A)
- MYH14 (myosin heavy chain 14)
- OGA (O-GlcNAcase)
- RAD21 (RAD21 cohesin complex component)
- PLEC (plectin)
- HNRNPA2B1 (heterogeneous nuclear ribonucleoprotein A2/B1)
- AGAP1 (ArfGAP with GTPase domain, ankyrin repeat and PH domain 1)
- EXT1 (exostosin glycosyltransferase 1)
- ANKRD11 (ankyrin repeat domain 11)
- MYH9 (myosin heavy chain 9)
- CTNND1 (catenin delta 1)
- KDM6A (lysine demethylase 6A)
- HNRNPA1 (heterogeneous nuclear ribonucleoprotein A1)
- KDM3A (lysine demethylase 3A)
- SPTBN1 (spectrin beta, non-erythrocytic 1)
- FNDC3B (fibronectin type III domain containing 3B)
- KMT2C (lysine methyltransferase 2C)
- ARGLU1 (arginine and glutamate rich 1)
- AFDN (afadin, adherens junction formation factor)
- ACTN4 (actinin alpha 4)
- TMEM65 (transmembrane protein 65)
- PPP6R3 (protein phosphatase 6 regulatory subunit 3)
- ESRP1 (epithelial splicing regulatory protein 1)
- CNOT12 (CCR4-NOT transcription complex subunit 12)
- SEC61A1 (SEC61 translocon subunit alpha 1)
- CYP3A5 (cytochrome P450 family 3 subfamily A member 5)
- ARHGAP26 (Rho GTPase activating protein 26)
- TAF15 (TATA-box binding protein associated factor 15)
- ERRFI1 (ERBB receptor feedback inhibitor 1)
- WAC (WW domain containing adaptor with coiled-coil)
- NUMA1 (nuclear mitotic apparatus protein 1)
- ZMYM2 (zinc finger MYM-type containing 2)
- SMG1 (SMG1 nonsense mediated mRNA decay associated PI3K related kinase)
- SND1 (staphylococcal nuclease and tudor domain containing 1)
- ZFAND3 (zinc finger AN1-type containing 3)
- HIVEP2 (HIVEP zinc finger 2)
- HNRNPU (heterogeneous nuclear ribonucleoprotein U)
- EPS8L1 (EPS8 signaling adaptor L1)
- SEMA4B (semaphorin 4B)
- RPL19 (ribosomal protein L19)
- RAD23B (RAD23 nucleotide excision repair protein B)
- ARHGAP32 (Rho GTPase activating protein 32)
- FOXO3 (forkhead box O3)
- CTBP2 (C-terminal binding protein 2)
- TOP1 (DNA topoisomerase I)
- HSPA8 (heat shock protein family A (Hsp70) member 8)
- EWSR1 (EWS RNA binding protein 1)
- PRELID2 (PRELI domain containing 2)
- TSC22D2 (TSC22 domain family member 2)
- MARCHF6 (membrane associated ring-CH-type finger 6)
- MCL1 (MCL1 apoptosis regulator, BCL2 family member)
- UBA2 (ubiquitin like modifier activating enzyme 2)
- FBXW7 (F-box and WD repeat domain containing 7)
- USP3 (ubiquitin specific peptidase 3)
- GCNT3 (glucosaminyl (N-acetyl) transferase 3, mucin type)
- EIF4B (eukaryotic translation initiation factor 4B)
- MYO18A (myosin XVIIIA)
- NCKAP1 (NCK associated protein 1)
- NPM1 (nucleophosmin 1)
- ITPR3 (inositol 1,4,5-trisphosphate receptor type 3)
- FLNA (filamin A)
- NCOR2 (nuclear receptor corepressor 2)
- UBR5 (ubiquitin protein ligase E3 component n-recognin 5)
- BIRC6 (baculoviral IAP repeat containing 6)
- HKDC1 (hexokinase domain containing 1)
- CTNNA1 (catenin alpha 1)
- MAP2K1 (mitogen-activated protein kinase kinase 1)
- YTHDC1 (YTH N6-methyladenosine RNA binding protein C1)
- UBR4 (ubiquitin protein ligase E3 component n-recognin 4)
- PLEKHA7 (pleckstrin homology domain containing A7)
- RPL3 (ribosomal protein L3)
- GSK3B (glycogen synthase kinase 3 beta)
- TUFT1 (tuftelin 1)
- ARID4B (AT-rich interaction domain 4B)
- MARS1 (methionyl-tRNA synthetase 1)
- SLC2A1 (solute carrier family 2 member 1)
- SUPT5H (SPT5 homolog, DSIF elongation factor subunit)
- TRA2A (transformer 2 alpha homolog)
- ZC3H11A (zinc finger CCCH-type containing 11A)
- PATL1 (PAT1 homolog 1, processing body mRNA decay factor)
- USP12 (ubiquitin specific peptidase 12)
- RNF145 (ring finger protein 145)
- EEF1A1 (eukaryotic translation elongation factor 1 alpha 1)
- TRPC4AP (transient receptor potential cation channel subfamily C member 4 associated protein)
- VEGFA (vascular endothelial growth factor A)
- HECTD1 (HECT domain E3 ubiquitin protein ligase 1)
- HMGCR (3-hydroxy-3-methylglutaryl-CoA reductase)
- SFPQ (splicing factor proline and glutamine rich)
- SERINC1 (serine incorporator 1)
- HNRNPUL2 (heterogeneous nuclear ribonucleoprotein U like 2)
- GMDS (GDP-mannose 4,6-dehydratase)
- HUWE1 (HECT, UBA and WWE domain containing E3 ubiquitin protein ligase 1)
- DIDO1 (death inducer-obliterator 1)
- SLC45A4 (solute carrier family 45 member 4)
- STX3 (syntaxin 3)
- RPL13A (ribosomal protein L13a)
- CASC3 (CASC3 exon junction complex subunit)
- ARIH1 (ariadne RBR E3 ubiquitin protein ligase 1)
- RBM33 (RNA binding motif protein 33)

Decreased expression (100):
- FTL (ferritin light chain)
- GAPDH (glyceraldehyde-3-phosphate dehydrogenase)
- RPS6 (ribosomal protein S6)
- SLC12A2 (solute carrier family 12 member 2)
- PABPC1 (poly(A) binding protein cytoplasmic 1)
- EZR (ezrin)
- POTEF (POTE ankyrin domain family member F)
- RPL23 (ribosomal protein L23)
- LOC102724023 (glutamine amidotransferase class 1 domain containing 3B)
- RPS8 (ribosomal protein S8)
- RPLP1 (ribosomal protein lateral stalk subunit P1)
- TPT1 (tumor protein, translationally-controlled 1)
- BPTF (bromodomain PHD finger transcription factor)
- RPLP0 (ribosomal protein lateral stalk subunit P0)
- FOSB (FosB proto-oncogene, AP-1 transcription factor subunit)
- CD55 (CD55 molecule (Cromer blood group))
- ZBTB20 (zinc finger and BTB domain containing 20)
- FTH1 (ferritin heavy chain 1)
- HSP90B1 (heat shock protein 90 beta family member 1)
- AKAP9 (A-kinase anchoring protein 9)
- IMMP2L (inner mitochondrial membrane peptidase subunit 2)
- S100A10 (S100 calcium binding protein A10)
- PRKN (parkin RBR E3 ubiquitin protein ligase)
- LYZ (lysozyme)
- CCSER1 (coiled-coil serine rich protein 1)
- RPS5 (ribosomal protein S5)
- RPL12 (ribosomal protein L12)
- NAALADL2 (N-acetylated alpha-linked acidic dipeptidase like 2)
- FBXO32 (F-box protein 32)
- ACTG1 (actin gamma 1)
- RPL8 (ribosomal protein L8)
- RPL28 (ribosomal protein L28)
- SAMD12 (sterile alpha motif domain containing 12)
- RPL18 (ribosomal protein L18)
- CCNI (cyclin I)
- HSPD1 (heat shock protein family D (Hsp60) member 1)
- PPDPF (pancreatic progenitor cell differentiation and proliferation factor)
- RPL35A (ribosomal protein L35a)
- GPRC5A (G protein-coupled receptor class C group 5 member A)
- ITPKC (inositol-trisphosphate 3-kinase C)
- FOS (Fos proto-oncogene, AP-1 transcription factor subunit)
- RPLP2 (ribosomal protein lateral stalk subunit P2)
- ERC2 (ELKS/RAB6-interacting/CAST family member 2)
- KRT20 (keratin 20)
- RPS19 (ribosomal protein S19)
- KLF3 (KLF transcription factor 3)
- RPS13 (ribosomal protein S13)
- BCL2L1 (BCL2 like 1)
- PERP (p53 apoptosis effector related to PMP22)
- NSMCE2 (NSE2 SUMO ligase component of SMC5/6 complex)
- PDE4D (phosphodiesterase 4D)
- ROCK2 (Rho associated coiled-coil containing protein kinase 2)
- RPS21 (ribosomal protein S21)
- RPL27A (ribosomal protein L27a)
- NDRG1 (N-myc downstream regulated 1)
- RPS3 (ribosomal protein S3)
- LATS2 (large tumor suppressor kinase 2)
- PATJ (PATJ crumbs cell polarity complex component)
- MYADM (myeloid associated differentiation marker)
- MLLT3 (MLLT3 super elongation complex subunit)
- TRAPPC9 (trafficking protein particle complex subunit 9)
- EIF2S2 (eukaryotic translation initiation factor 2 subunit beta)
- EIF4G3 (eukaryotic translation initiation factor 4 gamma 3)
- TMSB10 (thymosin beta 10)
- N4BP2L2 (NEDD4 binding protein 2 like 2)
- HMGB1 (high mobility group box 1)
- NUCKS1 (nuclear casein kinase and cyclin dependent kinase substrate 1)
- EGR1 (early growth response 1)
- RPL9 (ribosomal protein L9)
- PDIA3 (protein disulfide isomerase family A member 3)
- EMP1 (epithelial membrane protein 1)
- MYL12B (myosin light chain 12B)
- POMP (proteasome maturation protein)
- GOLM2 (golgi membrane protein 2)
- TNFRSF10B (TNF receptor superfamily member 10b)
- NF1 (neurofibromin 1)
- MYO1E (myosin IE)
- RBPJ (recombination signal binding protein for immunoglobulin kappa J region)
- C6orf132 (chromosome 6 open reading frame 132)
- FOSL1 (FOS like 1, AP-1 transcription factor subunit)
- DEK (DEK proto-oncogene)
- RPS23 (ribosomal protein S23)
- HSP90AA1 (heat shock protein 90 alpha family class A member 1)
- RPS16 (ribosomal protein S16)
- P4HA1 (prolyl 4-hydroxylase subunit alpha 1)
- RPL34 (ribosomal protein L34)
- ATP1B1 (ATPase Na+/K+ transporting subunit beta 1)
- DSTN (destrin, actin depolymerizing factor)
- PKM (pyruvate kinase M1/2)
- GPX2 (glutathione peroxidase 2)
- FOXP1 (forkhead box P1)
- S100A9 (S100 calcium binding protein A9)
- RPL11 (ribosomal protein L11)
- LOC112694756 (uncharaterized LOC112694756)
- NBEAL1 (neurobeachin like 1)
- PTPRK (protein tyrosine phosphatase receptor type K)
- PFN1 (profilin 1)
- CBX3 (chromobox 3)
- TAX1BP1 (Tax1 binding protein 1)
- WWC1 (WW and C2 domain containing 1)

Gene list: Rutin (trihydrate)_HT-29
Rutin (trihydrate) perturbation in HT-29 cell line (Tahoe Therapeutics)
